CPC006 T3M10 6H-16-hydroxytriptolide-0.08
Homo sapiens, Enrichr library LINCS L1000 Chem Pert

Set type: genes differentially expressed after treatment with a drug or compound
Resource: https://clue.io/

Up-regulated or higher (61):
ABR ACOX1 AHCYL2 AKAP9 ALDH3B1 ALPK1 AMZ2 APOE ARFIP2 ARIH1 ATF7IP ATP2A3 ATP6V0A1 ATP6V0B ATXN2L BOP1 BTD C2CD2L CBLB CD58 CHERP CPSF7 CYP1A2 DERA DICER1
DNASE1L2 DPT DRD1 DRICH1 DUSP7 EEA1 EID1 EPS8L2 FGFR3 FXYD5 G3BP2 GPRASP3 HOXA5 HSPA1A HUS1 IFT81 IKBKB IL15 ITGB5 ITGB6 KYAT3 LOC100508797 MAP3K4 MSRA NOS2
NPRL3 NR4A3 OGT PTMA PTPRF RPL23AP7 TEDC2 ZMIZ1 ZNF821 ZNF83 ZNF862

Down-regulated or lower (96):
CHRNG, SOD2, NOP16, DAXX, NOSIP, LSM14A, SOX11, PTPN21, AXIN1, NRG1, ASMT, RNGTT, NALF2, KIF14, GLUL, JADE2, CCHCR1, ABCA5, TRMT5, BIRC5, ACRV1, PTK2B, ARHGAP25, DNAJC4, AMBN,
CCR9, SPINK2, ADCY2, ZNF586, COPS8, ARID5B, APOOL, CYP3A43, ADH5, BCR, DDX10, DNAH9, JMJD6, KLHL21, PLXNA1, AURKA, IGHM, ATP2C1, DAP, ARID4A, ATP2B1, ATP6V1E1, FUCA1, AMACR, RAB3GAP1,
BAHCC1, BHLHE40, ATXN7L1, UBQLN2, GOLGA2, MARS1, AMDHD2, CCN2, ITFG2, EED, ABCA6, DDX17, CARMIL1, CREB1, MTERF3, IFNA2, BBIP1, FOXC2, FCAR, CYLD, CEP57, JPT2, CLDN7, EMC7, FAM149B1,
AKR1B1, SRC, ASGR2, AQP1, KCNK5, AASS, HSPH1, RFX1, CREM, SH3BP5, CAPRIN1, GSK3A, ANGPTL2, PHKB, LPGAT1, NNT, DPYSL3, FGA, SMNDC1, HNRNPAB, USP14
